Gene set: BRD-K03057797
Species: Homo sapiens
Database: Harmonizome dataset LINCS L1000 CMAP Chemical Perturbation Consensus Signatures
Set type: small molecule perturbation
Association: gene-small molecule associations by differential expression of gene following small molecule perturbation
Measurement: gene expression by L1000 assay

Increased expression (159):
F2RL1, PRSS3, SEPTIN10, SLC25A32, MAP2, LGALSL, BZW2, LPIN1, GFOD1, HABP4, SGCE, DDA1, HS3ST2, CNIH4, ADSL, PCDH8, CTNNAL1, ERC2, PDZD2, FDPS, FKBP5, AZIN1, COX5A, GRPEL1, IL18,
CYP46A1, TSPAN8, ZNF189, HPCAL1, EPPK1, DSTN, MTERF3, INKA2, SLURP1, UTRN, NTAQ1, SLC6A4, ARHGAP29, GPC5, AHCY, ANXA3, RIOX2, PSMA5, HIGD1A, RNASEH1, GUSBP3, ERVMER34-1, JPT1, SLC6A15, AGAP1,
CEBPB, NCS1, AP3S1, SH3GL3, ITPKA, IDH3A, BCAT1, SLC22A8, RLBP1, WWTR1, GET3, ZNF706, ELOC, LSP1, ZNF669, ACP1, CGRRF1, LDLR, BTNL8, RMDN1, NOVA2, ARSF, LRRC20, SLC39A4, SNRPB,
SH2D3A, TGFB2, IL1R2, PEG10, RPP40, RAB40B, TNFRSF11A, PLS3, CORO1C, PMEPA1, COL17A1, LACTB2, UCHL3, CEP15, TBXAS1, PLP1, ETS1, CPA4, OSBPL2, GNMT, NEDD4L, HPRT1, TXNL4A, CATSPERZ, MRPL33,
EDC3, SLC24A2, IL36R, EHD4, PMS2P3, TSLIG2, RABEPK, NEDD9, SH3TC1, DOCK4, PIGH, CYP17A1, LY6G6C, POLR3G, FER, DMAC2L, ATP5MC3, ATP8B1, PXMP4, ZNF79, EDN1, UFM1, DSG1, ELOVL2, ACAT2,
SARDH, SNCB, KLK10, CDKN1C, FKBP1A, PAWR, CHKA, ALOX12B, GGH, ZNF365, ZC3H15, ASPHD1, RALB, ADH5, ACTN2, HOXB13, NOLC1, HMOX2, SGPP1, B4GALT6, CAMK4, SOX10, FOXRED2, TREX2, DPYSL2,
TIGAR, PIK3C2A, HPSE, LRTM1, COQ2, ACYP1, TOM1L2, RAB5IF, FN1

Decreased expression (223):
RBM6, KBTBD4, USP47, CTCF, KAT5, TXLNA, ABCF1, FANCG, PGAP3, DHX8, DPF2, CHMP7, GTF2E2, USP21, SPAG7, SSRP1, ARHGAP1, CCDC81, PSMD3, CCR2, KIF4A, NUMA1, SF3B2, ERCC5, RAB27A,
CHD8, DNAI2, RBM10, DCAF1, SAFB, NALF2, DDHD2, BAZ1B, NISCH, MEPCE, CDCA8, GPKOW, TERF2IP, MSL2, HSD17B3, POU6F1, BCL2, PIK3CB, NASP, HCFC1, EDC4, MASP2, GCN1, DHX16, ERMAP,
ANKMY1, CRKL, PARL, TMEM39B, PLAA, FCHSD2, RBM14, COL15A1, LUC7L, ZMYND10, CDK10, AMT, KIT, DHRS3, TNPO3, PHF8, SATB1, CASC3, HMGN3, ERCC6L, SUGP1, TAF5, ERLIN2, DCTN5, TEX41,
KAT7, SPAG6, GYPB, DHX38, RCC1L, RETREG3, POU2AF1, ARAF, PPP6R3, ACADVL, NMT1, INTS5, NMBR, VPS35L, ZNF671, UBE2Z, ZC3HAV1, ST7, GLG1, SERPINB4, CST7, USP11, RAB13, SELP, GOLGA3,
TIMELESS, ARFGAP2, KCTD7, GON4L, SART1, PRSS53, KEAP1, SAFB2, MPL, DDB2, SKIC2, SLC61A1, CPSF4, IL15RA, ZBTB17, RPAP3, HBBP1, SERPINB3, HNRNPA1, GMEB2, CLCA4, B4GALT3, ANKRD13C-DT, MACROD1, MRPL44,
DGLUCY, SLC4A1AP, STAT6, TOR3A, DYRK1A, ZCCHC8, UBE2L3, WDR13, ESR1, VOPP1, GALC, AIM2, TRIM13, C1R, POLR2A, ACIN1, SETD1B, MFN2, WDR6, SLC4A1, RANBP10, LRCH3, ALOX15, HNRNPM, RAB1B,
TRMT5, TBC1D5, DNTTIP2, PBX1, FBXW4, MEFV, CRTC3, ZNF672, TMEM132A, B9D2, GSDMB, JADE1, UBXN6, MSRB2, ATAD2B, MCF2L, SYNE1, WBP1L, RBM23, KLHL22, CUL9, NME3, TRIP11, PATZ1, PPIL2,
UBA7, CFAP45, MYLK, GPR18, CTDP1, KRT13, PPFIBP2, DCAF8, MDC1, PTEN, ZNF318, RHCE, CCR5, FOXM1, SENP6, PHF21A, TRPA1, GSTK1, MAN2C1, MAN1C1, TRANK1, PNISR, DCPS, MLYCD, TCF25,
LASP1, PAX8, OR7E24, CEP164, HOXC10, ERLIN1, GOLGA1, CHERP, CCL19, SPTA1, DNAI7, MED1, RUBCN, GAS6, SETD2, ALAS2, CSTF2, PEF1, IKBKE, H2AX, UCP2, IST1, C2CD3
